Organism: Homo sapiens
Source: Enrichr library Proteomics Drug Atlas 2023
Set type: proteins whose abundance changes after treatment with a compound
Resource: https://www.nature.com/articles/s41587-022-01539-0

Up-regulated or higher (141):
ABCA7, ABRACL, ADIPOR1, AEN, AGAP1, ALDH1A1, ALKBH3, ALKBH4, AMMECR1L, ANTKMT, ARHGEF28, ARHGEF39, ASAP2, ASAP3, ATP6V1F, AURKAIP1, BORA, BRD10, CARD10, CCDC57, CDC42EP1, CDCA7, CDK14, CENPP, CEP112,
CFAP97, CGNL1, CIAO2B, CILP2, CISD3, CNTROB, COMMD8, CPEB3, CSNK1G3, DOHH, DUSP7, EPOP, ERCC1, ERVK3-1, ERVMER34-1, ETV3, EXO1, F3, FAM193B, FAM86B2, FARP2, FBXO5, FCHO1, FGG, FN1,
FNIP1, FSTL3, GATC, GPAM, GPD1, GRK5, GSE1, IFT22, INO80B, INVS, KIF1B, KLF3, KLF4, KRT222, LCP1, LINGO1, LMO4, LRRCC1, MAP4K4, MED10, MEX3C, MTHFD2L, MYCBP, NOS1AP, OBI1,
OPA3, PDE3B, PDP2, PHF1, PIK3CD, PIP, PITX1, PMS1, PMS2, PPP1R12B, PPP1R15B, PPP2R5C, PRMT6, R3HDM4, RAD51, RAPGEF5, RASSF3, RBIS, RBPJL, RGN, RHOQ, RMI2, RNASEH2C, RNF19B, ROR1,
RPL26, RPL31, RUSC1, SAMD4A, SBNO2, SDC1, SEC22A, SEPTIN3, SERPING1, SGSH, SLC1A3, SLC25A36, SLF1, SORT1, SS18L1, STK17A, SYNGAP1, SYTL2, SYTL3, TFAP2C, THAP9, TMEM98, TPCN1, TRIM14, TRIM7,
TSC22D2, TULP3, VDR, WSB2, YAF2, YAP1, ZBTB45, ZC4H2, ZFP1, ZNF100, ZNF217, ZNF440, ZNF507, ZNF557, ZNF92, ZRANB3

Down-regulated or lower (147):
- ABCD4 (ATP binding cassette subfamily D member 4)
- ABTB1 (ankyrin repeat and BTB domain containing 1)
- ADAMTS7 (ADAM metallopeptidase with thrombospondin type 1 motif 7)
- AMOT (angiomotin)
- ARL14EPL (ARF like GTPase 14 effector protein like)
- ARSD (arylsulfatase D)
- ATG12 (autophagy related 12)
- ATXN3 (ataxin 3)
- AZGP1 (alpha-2-glycoprotein 1, zinc-binding)
- B2M (beta-2-microglobulin)
- B4GALNT1 (beta-1,4-N-acetyl-galactosaminyltransferase 1)
- BABAM1 (BRISC and BRCA1 A complex member 1)
- BAG3 (BAG cochaperone 3)
- BAHCC1 (BAH domain and coiled-coil containing 1)
- BAIAP2 (BAR/IMD domain containing adaptor protein 2)
- BCL3 (BCL3 transcription coactivator)
- BLOC1S3 (biogenesis of lysosomal organelles complex 1 subunit 3)
- BORCS7 (BLOC-1 related complex subunit 7)
- BRD3 (bromodomain containing 3)
- BSDC1 (BSD domain containing 1)
- CCDC85B (coiled-coil domain containing 85B)
- CD46 (CD46 molecule)
- CDKN1A (cyclin dependent kinase inhibitor 1A)
- CDKN1B (cyclin dependent kinase inhibitor 1B)
- CEP68 (centrosomal protein 68)
- CETN1 (centrin 1)
- CHPF2 (chondroitin polymerizing factor 2)
- COA6 (cytochrome c oxidase assembly factor 6)
- COMMD6 (COMM domain containing 6)
- CREG1 (cellular repressor of E1A stimulated genes 1)
- CRELD1 (CRELD disulfide isomerase 1)
- CTSV (cathepsin V)
- CYB5B (cytochrome b5 type B)
- CYP4F11 (cytochrome P450 family 4 subfamily F member 11)
- DCP1B (decapping mRNA 1B)
- DDX46 (DEAD-box helicase 46)
- DES (desmin)
- DHRS2 (dehydrogenase/reductase 2)
- DKK1 (dickkopf Wnt signaling pathway inhibitor 1)
- DNAH12 (dynein axonemal heavy chain 12)
- DTNBP1 (dystrobrevin binding protein 1)
- ELOVL6 (ELOVL fatty acid elongase 6)
- EPN3 (epsin 3)
- ERBB3 (erb-b2 receptor tyrosine kinase 3)
- FAM133B (family with sequence similarity 133 member B)
- FAM8A1 (family with sequence similarity 8 member A1)
- FAS (Fas cell surface death receptor)
- FBXL17 (F-box and leucine rich repeat protein 17)
- FBXW8 (F-box and WD repeat domain containing 8)
- FCSK (fucose kinase)
- FGB (fibrinogen beta chain)
- FTH1 (ferritin heavy chain 1)
- FTL (ferritin light chain)
- GDF15 (growth differentiation factor 15)
- GREB1 (growth regulating estrogen receptor binding 1)
- GRN (granulin precursor)
- H1-0 (H1.0 linker histone)
- H1-2 (H1.2 linker histone, cluster member)
- HSD17B7 (hydroxysteroid 17-beta dehydrogenase 7)
- ICAM1 (intercellular adhesion molecule 1)
- IFT70B (intraflagellar transport 70B)
- KCTD21 (potassium channel tetramerization domain containing 21)
- KIAA0513 (KIAA0513)
- KIAA1191 (KIAA1191)
- LAMA3 (laminin subunit alpha 3)
- LIPH (lipase H)
- LOXL2 (lysyl oxidase like 2)
- LRP10 (LDL receptor related protein 10)
- LTBR (lymphotoxin beta receptor)
- MAPK7 (mitogen-activated protein kinase 7)
- MCOLN1 (mucolipin TRP cation channel 1)
- MIEF1 (mitochondrial elongation factor 1)
- MOCS2 (molybdenum cofactor synthesis 2)
- MVP (major vault protein)
- MYO1G (myosin IG)
- NDRG1 (N-myc downstream regulated 1)
- NFE2L1 (NFE2 like bZIP transcription factor 1)
- NIN (ninein)
- NPHP4 (nephrocystin 4)
- NR2C1 (nuclear receptor subfamily 2 group C member 1)
- NRBF2 (nuclear receptor binding factor 2)
- OLFM2 (olfactomedin 2)
- OTC (ornithine transcarbamylase)
- PCDH1 (protocadherin 1)
- PCSK5 (proprotein convertase subtilisin/kexin type 5)
- PDIA4 (protein disulfide isomerase family A member 4)
- PDXK (pyridoxal kinase)
- PEMT (phosphatidylethanolamine N-methyltransferase)
- PFKFB4 (6-phosphofructo-2-kinase/fructose-2,6-biphosphatase 4)
- PGPEP1 (pyroglutamyl-peptidase I)
- PIH1D1 (PIH1 domain containing 1)
- PLEKHG5 (pleckstrin homology and RhoGEF domain containing G5)
- PPIE (peptidylprolyl isomerase E)
- PPP1R2 (protein phosphatase 1 regulatory inhibitor subunit 2)
- PRF1 (perforin 1)
- PRPF40B (pre-mRNA processing factor 40B)
- PSAP (prosaposin)
- PSMC1 (proteasome 26S subunit, ATPase 1)
- PSME1 (proteasome activator subunit 1)
- PTMS (parathymosin)
- RAB24 (RAB24, member RAS oncogene family)
- RABEP1 (rabaptin, RAB GTPase binding effector protein 1)
- RASGRP2 (RAS guanyl releasing protein 2)
- RBX1 (ring-box 1)
- RCAN1 (regulator of calcineurin 1)
- RCN1 (reticulocalbin 1)
- RIC1 (RIC1 partner of RAB6A GEF complex)
- RNF19A (ring finger protein 19A, RBR E3 ubiquitin protein ligase)
- SARAF (store-operated calcium entry associated regulatory factor)
- SASH1 (SAM and SH3 domain containing 1)
- SAYSD1 (SAYSVFN motif domain containing 1)
- SBSN (suprabasin)
- SEMG1 (semenogelin 1)
- SEZ6L2 (seizure related 6 homolog like 2)
- SLC26A6 (solute carrier family 26 member 6)
- SMAD1 (SMAD family member 1)
- SNAPIN (SNAP associated protein)
- SNX15 (sorting nexin 15)
- SRCIN1 (SRC kinase signaling inhibitor 1)
- STARD4 (StAR related lipid transfer domain containing 4)
- STARD5 (StAR related lipid transfer domain containing 5)
- STX1A (syntaxin 1A)
- SYN2 (synapsin II)
- SYPL1 (synaptophysin like 1)
- TFCP2L1 (transcription factor CP2 like 1)
- TM7SF2 (transmembrane 7 superfamily member 2)
- TMEM263 (transmembrane protein 263)
- TNNC2 (troponin C2, fast skeletal type)
- TOB1 (transducer of ERBB2, 1)
- TP73 (tumor protein p73)
- TPM4 (tropomyosin 4)
- TRMO (tRNA methyltransferase O)
- TTC14 (tetratricopeptide repeat domain 14)
- USP53 (ubiquitin specific peptidase 53)
- VAV1 (vav guanine nucleotide exchange factor 1)
- VSIG10 (V-set and immunoglobulin domain containing 10)
- WHR1 (winged helix repair factor 1)
- YIF1B (Yip1 interacting factor homolog B, membrane trafficking protein)
- YIPF1 (Yip1 domain family member 1)
- ZKSCAN4 (zinc finger with KRAB and SCAN domains 4)
- ZMAT5 (zinc finger matrin-type 5)
- ZNF121 (zinc finger protein 121)
- ZNF451 (zinc finger protein 451)
- ZNF548 (zinc finger protein 548)
- ZNF76 (zinc finger protein 76)
- ZSCAN5A (zinc finger and SCAN domain containing 5A)
- ZYX (zyxin)

Set: Fevipiprant
